# SLC7A8

Organism: Homo sapiens
Source: CM4AI KOLF21J CRISPRi Gene Perturbation Atlas, Harmonizome

Up-regulated genes (245):
ABCC9 ACE2 ACP3 ADH1B ADRA1B AHSG AIPL1 ANXA7 ANXA8 APBB1IP APOL1 ARGFX ARHGAP20 ARL14EPL ARMC8 ASCL2 ASTL ATE1 ATP13A4 AVPR1A B4GALNT1 BCL2 BEST3 BRDT C10orf105
C10orf62 C1orf105 C22orf31 C7 C7orf33 C8orf74 C8orf90 CATSPERZ CCDC166 CCDC197 CCDC198 CCL25 CCR4 CEACAM19 CEP126 CES4A CFAP276 CGB3 CHCHD5 CHML CLDN7 CLEC19A CLEC2L CLEC3A CLEC4A
CMPK2 CNGB1 CPSF6 CPZ CRISPLD1 CRX CSMD3 CXCL16 CYP2A6 DDR2 DDX4 DIRAS3 DLK2 DPH3 DRD2 DYNLRB1 ELAVL4 EMP1 ENTHD1 EPG5 ERI2 ERV3-1-ZNF117 ESPNL EXT1 EYS
EZHIP FAM124A FAM228A FAM240A FAM90A12 FBXO40 FGF5 FGL2 FITM1 FLRT3 FNDC1 FOXC2 FOXR1 FYB1 GABRA6 GAS2L2 GBA3 GPR17 GPR33 GPR35 GPR61 GRAPL H2BK1 HAPLN2 HBG2
HBQ1 HCRT HHATL HIP1 HLA-DRB5 HSCB HTRA4 HUS1B ICA1 IER3 IL37 IL40 INAVA IRF5 IZUMO1 KCNA7 KCNE2 KLHL21 LAMP3 LAPTM5 LIME1 LMLN LORICRIN LRCH2 LRRC52
LRTM3 LY6G6D LY6L MAB21L3 MAGEB17 MAPK10 MAPK1IP1L MEFV MILR1 MOK MORC1 MPL MRLN MROH5 MS4A6E MUC17 MYO19 MYOT NLRP14 NOTO NPEPPS NR0B1 NT5DC4 OPN1SW OPRM1
OPTC OR52P1 OR6J1 OXT PADI1 PARVG PAX9 PCDHGA12 PCDHGB3 PCDHGB6 PCDHGC5 PDE4A PIR PLCXD3 PLVAP PMP2 POTEE POTEF POU2F3 PPP1R3G PPY PRM1 PRSS21 QRICH1 RAB44
RBP7 RD3 REM1 REN RGPD4 RHOJ RNASE9 RNF39 RSAD2 RTL9 SAPCD1 SARM1 SCML4 SCN2B SCN3A SDK1 SEMA3D SERPINB8 SFTPB SHCBP1L SHE SIGLEC9 SLC1A2 SLC27A6 SLC28A2
SLC36A2 SLC45A2 SLC5A11 SLITRK1 SMARCD1 SMIM45 SOX18 SPIDR SPINK6 SRPK3 STMND1 STOML3 STYXL2 SYT15 TACSTD2 TAGLN3 TCF21 TENT5D THOC5 TIFA TMEM132D TMEM150B TMEM170B TMPRSS13 TREH
TRPM2 TRPV5 TSG101 TSPAN19 TTF1 TTLL11 TUBAL3 UBA7 UEVLD UPK3B UTS2B VCAM1 VIM VSTM1 WDR27 WNT7B ZNF235 ZNF324B ZNF512 ZNF705D
